Organism: Homo sapiens
Source: Enrichr library LINCS L1000 Chem Pert
Set type: genes differentially expressed after treatment with a drug or compound
Resource: https://clue.io/

Up-regulated or higher (124):
ABR, ADARB1, ADH5, AGPAT5, AMDHD2, ANGPT2, ANK2, ANKMY1, ANKRD12, ANXA2P1, ANXA2P2, APIP, AREG, ARHGAP12, ARNT2, ASB4, ASRGL1, ATP2B1, BBS4, BCKDHB, BECN1, BIRC2, BRF2, BTBD3, C2CD5,
CALU, CAPN10, CAPRIN1, CAPZA2, CCDC81, CCKAR, CCL25, CD3E, CD55, CD6, CD8B, CDC14B, CDH3, CGREF1, CH25H, COPS8, CRBN, CRIM1, CTSZ, CYP2W1, CYTH1, DENR, DPT, DTNA, EBNA1BP2,
ELL, ENPP1, ERLIN1, ETV2, FAH, FAM149B1, FASTKD1, FBXO21, FGF14, FZD9, GALE, GAS8-AS1, GFI1, GJD2, GMNN, GNAI3, GREM2, GRID2, GRIN1, GTF2H3, HAVCR1, HDGFL3, HK1, HLTF, HNRNPDL,
HUNK, HUS1, IFNGR1, IGHM, IL16, IL17RC, IL27RA, IL6ST, IMPDH1, IREB2, ITGA4, JUN, KCNH6, KCNK5, KHDRBS1, KLHDC8A, KLK13, LYST, MSX1, NARS1, NFIL3, NOX1, NPAS2, NR1H2, OTUB1,
PCMT1, PGM5, PLPBP, PPP2R5D, PTPN21, PUM2, SKIC8, SNCA, SPICE1, STX1A, TANK, TBXA2R, TIMP3, TRIM13, TRPM3, UFM1, ULBP1, UMPS, XK, ZSCAN5A, ZWILCH, ZWINT, ZXDB, ZXDC

Down-regulated or lower (87):
ABCF3 ZNF443 CDK6 EIF4E2 COL18A1 ASIC2 XBP1 BRCA2 HCG4 TIMM9 FBN1 ASH1L MRPL19 CENPC AKR1C1 MELK B3GALT4 AKR7A3 NPRL3 LINC00588 GFRA2 CA4 COL11A2 ARHGAP15 DOCK9
ATP5F1D URI1 LOC100499177 APOC4 CHAT CEP57 KLHL21 NREP HMG20B HSPH1 COG7 HDAC6 CHMP6 EML3 DPP6 LAMA3 CSNK1A1 ADRB3 RC3H2 SLC35F6 CPOX PCLAF ATF7IP DAG1 CDK1
SESN1 FOXO1 ABHD2 IGHM ZNF451 ATRX CCND3 CSRP2 ECEL1 APOBR PTK2 ATG4B ARHGAP35 FKBP4 EED TRAF5 CCT8 ABHD6 SMNDC1 CD84 CPNE6 RGS10 CDK10 ETF1 ARL6IP4
FERMT2 FNBP1 BSPRY CASP6 BHLHE40 SPDL1 ASGR2 CALM1 GPATCH1 FMO2 ARL1 LPGAT1

Set: CPC006 U937 6H-BRD-K10705233-40.0
